IGSF10
Homo sapiens, Harmonizome dataset LINCS L1000 CMAP CRISPR Knockout Consensus Signatures

immunoglobulin superfamily, member 10.  (NCBI Entrez Gene Database, 285313)

Link: https://ncbi.nlm.nih.gov/gene/285313
Set type: gene perturbation
Association: gene-gene associations by differential expression of gene A following perturbation of gene B
Measurement: gene expression by L1000 assay

Increased expression (249):
CLU, NFKBIE, TMT1A, CCL19, AGT, HSD11B1, TFF3, NINJ2, MNDA, S100A9, C1R, NKG7, SLC1A3, GLUL, SAMSN1, KIF20A, CPA3, SFRP1, CRLF1, CCL4, CST3, AMH, MMP9, BTK, PSTPIP2,
S100A4, CD163, AIF1, EREG, CD14, FIS1, ENPP2, IKZF1, RAPSN, CYBB, LTF, TLCD3A, CXCL12, KAZN, ELN, IL7R, SCARA3, GATA2, FXYD6, CXCL13, CHI3L1, PRDX2, TMEM176B, DCPH1, ICMT,
KCND3, FCN1, SEPTIN10, MCOLN1, NUPR1, TNFAIP2, CST7, S100A12, DIXDC1, PLPP3, HP, SLA, TNFAIP8, GMDS, HMGB3, SLC4A4, FGL2, MAP7, SIAH2, S100A8, TYROBP, MS4A4A, TGM2, CCP110, PRF1,
ALOX5AP, C1QB, SLC27A2, SOD2, PLEK, RNASE1, ZBTB38, SLC31A2, BASP1, RARRES1, FBN1, CCNB2, HOXC6, NAT1, CD8A, GZMH, TARP, MT1M, SLC22A4, PROM1, TFEC, TSPAN5, SLC37A4, DAPK1, MYO5C,
MYB, CTNNAL1, ISLR, TOX3, RAB20, RXRA, SLC26A2, CCL5, DSE, CLEC5A, FCER1A, IMPA2, GZMB, GAS6, IGSF6, RMI1, DPM3, H1-0, ENO2, TLR2, HNMT, SCD, TMEM106C, PID1, PEG3,
PPARG, SAC3D1, MS4A6A, FCER1G, CD3D, GCA, SORL1, SLC29A1, AK4, ELP5, MMP3, HAT1, FAM107A, MFHAS1, GPR183, KHK, CD2, CDH3, H2AC25, RMND1, CCR1, CCDC92, CDK8, RNASE6, CDS1,
PLA2G7, ADAMDEC1, CCL8, EPHB2, SPON1, COL14A1, PIR, LST1, TPSAB1, C7, ETNPPL, SGMS1, FBLN5, LGR5, DHCR24, HOXA10, MEA1, FEM1B, EXOSC4, NUSAP1, PDGFRL, SORBS2, SQLE, NDRG2, FGL1,
MAPK6, FCGR2B, FMO3, ADAM9, FPR3, OTULINL, FCGR3B, HEPH, ARHGAP26, MMP12, SDC2, KLK6, SLC27A5, IFITM1, CLC, PTP4A2, LEPR, NUCKS1, GADD45G, C1QTNF3, PTPRD, AMACR, AVL9, IL2RB, IDH2,
BATF, ACYP2, ELANE, CENPX, CACNA2D2, IL7, DBF4, THYN1, ZNF443, PHACTR2, LIMA1, SIVA1, MS4A3, KLRD1, CTSS, SNCAIP, GUCY2C, MGLL, ELOVL6, AOAH, PPM1D, ZNF22, CCR2, GALNT1, CD84,
ZNF593, UBR7, HOXA11, PLOD2, MSL2, TXNIP, LYZ, HCLS1, SUB1, PSRC1, PCTP, SKP2, DDOST, FGF13, ZNF267, DRC9, SLC14A1, PCCB, PLA2G2A, SNAP25, PCYOX1, IFI30, OIP5, HMGB1

Decreased expression (249):
GNAS, TFPI2, ADI1, XIC, CASP10, S100A10, STK10, KRT6A, IFI27, MX1, ECM1, HEY1, CCN2, CXCL8, CHAC1, IFIT1, NR4A2, KRT5, AKR1B10, ZNF589, GULP1, ARG2, S100A7, FOXG1, PRAME,
HSPA6, TUBB2B, ARNT2, THBS2, SIK1, NID1, PCDH9, UCHL1, ID3, MAP1LC3B, TPP1, MXRA7, KRT18, MEF2C, GJA1, UXT, SGK1, BEX4, POSTN, ISG15, TCL1A, TFAP2C, AKAP12, PRKCA, DKK1,
COCH, POPDC3, COL6A1, CEACAM6, ALDH1A3, ANXA1, IFI44, IL13RA2, SYNM, PEG10, EMP1, CXCL14, HDAC9, EGFL6, SIRT3, SH2B3, FN1, MYH10, RGCC, LAMB1, DCHS1, HSPH1, NPTX2, RGS4, CHST15,
CD40, SLC35F2, ISG20, ADGRG6, VCL, SPRR3, LAMA4, FXYD5, RB1, KRT14, SUPV3L1, ALDH5A1, SPRR1B, MKNK2, CEMIP, BTG3, ANGPT2, TM4SF1, MAP4K4, KLF2, SVIL, FRZB, BMP7, GOLGA8A, DIP2C,
KCNJ16, OAS2, LGALS3BP, KRT13, DMTF1, CTSA, HOXD1, ARMCX3, MBOAT2, CDH2, JCHAIN, PPFIBP1, ROBO1, MAL, ITPRID2, PPP1R15A, HMGA1, SMAD3, MAGEA3, CCNI, TUBB6, FOSB, RTCA, SPARC, TMEM255A,
TUBA1A, MPDZ, SULT1C2, TPM2, EFHC1, JAG1, CS, DUOX2, CLTB, COL11A1, SP100, TIMP1, NR4A1, SEMA5A, EGR1, PFKFB3, ID1, TRIB2, SLC6A15, PCMTD2, MIA, OGA, ABCC1, IGF2BP3, ENDOD1,
CRELD2, HLA-B, EGR3, ATP5F1E, TGFB1, UBE2L6, CEACAM1, LARP1, WDR26, EIF1, OGT, WLS, RIPK4, COL5A2, BACH2, EDN3, CCNA2, CSAD, CKAP4, HSPD1, RHBDF1, GAD1, CHST11, HK2, H2AC6,
ATP10B, CADM1, ANXA3, VNN1, EIF3F, PKD2, ADGRF5, FHL1, DCT, SH3TC1, COL1A2, ATF3, PDE8B, TSPAN3, LRP4, KLF4, HSPA1A, PKD1P1, IGFBP5, CXADR, CLEC2B, LYPD1, GCNT3, ANXA11, GDF15,
TCP1, CX3CL1, DLD, SEMA3C, SOX4, GOLM1, DDX17, RHCG, S100B, BAG3, PCOLCE2, ARHGEF2, KDR, CHPT1, SLC20A1, DNAJB1, SH3BGR, IGSF3, GOLGA8H, EGR2, AHNAK, FLI1, BAMBI, SCAF4, USP25,
GLS, PMAIP1, MVP, MAGEA12, SYNPO, TWIST1, ATP1A2, MYOF, AHCY, FOXF2, RPN2, INHBB, ZNF532, L1CAM, DCBLD2, SYCP2, TNNC1, NKX2-1, ZNF512B, PFKP, NEDD9, UXS1, CTH, NVL
